GSE202434,GSE202438 7 V 0 TALAZOPARIB HUMAN
Homo sapiens, Enrichr library RummaGEO DrugPerturbations 2025

Study: GSE202434, GSE202438
Set type: genes differentially expressed after treatment with a drug or compound
Resource: https://rummageo.com/

Up-regulated or higher (325):
DNMT3B, XAGE1A, CYRIB, DPPA2, HOXD10, GPN1, ANO1, TLE2, CDKN3, PLCD3, TNK1, SPC24, GPR137B, SERTAD2, RASSF3, ALG12, HADHB, RNF19B, CAMTA1, DDX47, MCC, KLK9, MBOAT1, DERL1, RPL35A,
PAQR7, WNT6, MMP2, TLE1, NELL2, ENDOV, HDGFL2, NHSL3, HSBP1, JAG2, KIAA0319, ADGRG1, ECHDC3, SPINT2, WNT7B, RIPK1, S100A11, RFFL, SYTL1, C6orf47, LHX5, CCNK, PLEKHF1, TAPBP, TFAP2C,
GDE1, INPP5A, EGR1, HS3ST6, NLRP2, INTS6L, NDRG2, LAMP1, P2RY2, R3HDM4, PRIM2, DIAPH3, PTPN13, E2F8, LSR, RNF44, OTOP2, TK1, MYO1B, PDIA3, SH2D3A, MAB21L1, C6orf132, SAGE1, GPRC5B,
MANSC1, BAIAP2, UCHL1, SLC44A3, BCL7A, PPP1R13L, BLVRB, FAM111A, CDPF1, H2AC6, FGFBP1, H2AC19, VTCN1, ALOX5, VPS51, HOXC12, ZNF280A, PLCB3, TNFRSF1A, PRKCA, MEMO1, DHRS7, PDGFA, GDI2, ALX1,
CORO2A, ANKRD65, SLC38A10, TOX2, ZFP57, TMEM71, H3C7, TMEM117, M6PR, PHC1, MST1R, H2BC4, CLN3, ITGA6, MECOM, FOXA1, SYTL3, NDUFB5, TRAPPC1, PRAME, PYGO2, PHEX, CHMP2A, MAGED4, AKR1C3,
BCAS1, MAGEA6, HS3ST3B1, APLP2, OR8G5, TRIM44, FOXO3, CCNA2, TCF25, ARF5, TRIM26, TMEM214, FAM220A, ELOVL4, GSTA4, ETS2, TFG, PTGES, NRBP1, DIP2C, PACSIN3, LTBP4, BCL11A, PHF13, TMPRSS11E,
PRX, AKIP1, THBS1, CBLN1, RBBP8NL, RNF5, SRRM3, WDR76, TALDO1, FDXR, RAB17, SOX17, HOXD4, SERINC5, NAGK, UPK3BL1, PLPBP, CTNNB1, HLA-E, ALCAM, PLD2, KRT7, RRAS, SOWAHB, PYCARD,
HMGN2, CTSH, GGCX, ARHGAP10, WWP2, TMEM14B, PTGR1, LGI4, CYB5D2, UBE2D3, OVOL2, CLIC1, PEX14, JUN, CTAG1A, LGMN, ETNK2, HACL2, LLGL1, SCEL, NCK2, KLF5, GPR108, RNPEPL1, RPS6KA1,
ZNF318, MCM6, UNC93B1, PLA2G2A, BRD1, GLRB, TRIOBP, PEX10, TIMP3, PPDPF, NHERF1, TTYH3, DSG2, PRKCZ, FOSL2, NCAPD2, ZNF584, ELF3, HRNR, RNF168, OST4, RNF26, CAMSAP2, RHOV, ATRAID,
MTCH1, SNX17, SLC39A7, ZNF324, SPPL3, CD59, SARS2, ATP5F1C, ABHD5, DMKN, SHANK2, COXFA4, KIFC1, ZFP36, ST13, SNAPIN, ZDHHC5, PXDC1, RGS9BP, TMEM184B, RELL1, MEGF6, CHMP1A, SPCS2, FAM50B,
HMCES, RXRB, LCE3D, RER1, VPS72, ZNF414, H2BC5, PAFAH1B1, HS6ST2, KANK3, TRIM16, FOXO1, ING1, LYPD3, FAM111B, PSD4, SDHD, LASP1, PARK7, SORBS3, DERA, DHRS3, MAPRE3, ILRUN, MACC1,
NIBAN1, DVL2, MYO5B, EMP1, HLA-A, NLRP2B, GALNT3, TLE5, TRDN, ITPKC, ZNF518B, CAPRIN1, ZFP36L1, ZNF446, MSH6, EIF2AK1, ARHGEF35, SPINT1, PINK1, PCDHB12, PRIMA1, CNN2, KLF10, CDK2AP2, AURKB,
MAGEA4, MCM5, AIF1L, CYP4B1, CACHD1, ZFHX4, KIAA0930, SLC16A13, CYP27C1, MRPL49, TBC1D8, DECR1, MCM3, TCF19, NLRP7, SPTY2D1, PPARD, RBM4, GPNMB, SH3D19, RAB43, TEAD3, PKIA, UPF3A, DLK2

Down-regulated or lower (1542):
IRGQ DNMBP S100A13 PTCD2 SPRED1 RAPGEFL1 RPS6KA3 TMEM120B CLCC1 NUP160 C2orf72 PTPRJ AK4 MYBPH CCDC68 ARRB1 HIP1 B9D2 PRELID3B M1AP CD200R1 ABCC4 SYDE1 CLMP C9orf72
TDRD15 HAUS6 NAAA ARPP21 BET1 KNTC1 CACNA2D4 E2F7 DELE1 CREBZF ADCY6 ATP6V1B2 DDX55 PAXIP1 FCGRT PM20D1 DMTF1 PPP1R14A DMPK EML4 SRP19 CD274 KLHL18 GALNT1 HEMK1
BCL3 MYRF MACIR IP6K2 ACP3 HDX GPD1L FOXL1 ITGA5 ZNF862 MAT2A MCTP1 NHS MTR ZNF3 DPY19L3 SLCO4A1 AGK MYSM1 PCNX1 ARRDC2 PLEKHG4 CLDN12 RASSF8 STMN3
TRAF5 CNPY2 BHLHE41 SLC16A6 SYTL5 CCL2 WDR36 SOCS6 TRAK2 PPT1 NLRP4 ITGA11 GZF1 PTPRM HLA-DRA LEMD1 RGS16 VTN PDE4A SPAG4 DDN MUC13 KDM5C IGFBP2 JPH4
POLR1B ZFYVE27 CLK4 PLOD2 PLTP CARD19 NBPF12 CCSAP RIC8A PPARGC1A CHCHD3 VASH1 COL16A1 GGT7 ATXN7L3B HAS2 PRSS2 RP9 RBMXL1 LTA4H ANGPTL2 GATAD1 NTS GALNT9 ZNF589
ARHGEF25 DHRS2 ENTPD4 COQ9 SHC4 WDCP ARSI SPRY2 ACAD11 HOXC4 PXK TGIF2 FAM199X TCFL5 APLN SLC25A20 AMPD2 SPATA16 FAM120C C19orf44 TBC1D3D PHLPP2 KIAA0232 LPIN1 TRIB2
NAV1 ARL10 WLS PRTFDC1 LAMB1 RUMY2 PODXL ABCA1 GALK2 NDUFAF2 FGF5 ATRIP PFDN4 IFRD1 TFB2M LBR RGS7 ABCD1 THOC3 PDPK1 SMKR1 ARFGAP1 ICAM5 SNX5 PLEKHA8
DYRK3 KRR1 SS18L1 PAQR3 HOXB3 GRAMD1A TRABD2A MYT1 HTRA3 CCDC17 CNST OSTM1 UBA5 UHRF2 APOE REXO2 LIMCH1 CDK7 MAP3K20 MTFMT SYBU CLDN10 TAF4B DCSTAMP TMEM38A
TOX3 ASPNAT MPHOSPH9 NARS1 FZD4 MUC12 LOX TNFRSF11B SLC16A1 TMEM100 PSPC1 CALU CLDN2 LCORL FGFRL1 PCDHGA5 SFXN1 HOXA3 STK26 WDR75 NAV3 TBC1D4 STX16 AK2 SNRPB2
AQP9 CTR9 NUP205 PRNP DPYSL3 NBPF8 SNAPC1 H2BW2 RRP9 LZTS3 FNBP4 SUSD1 SCN10A CRAT AHCTF1 FAM133B LIF AGPAT4 NDUFA5 TLR4 PCOLCE2 VWA5A TNFRSF18 BCAR3 SINHCAF
SLC9B2 LARP4 RBCK1 CPNE7 TMEM161B PPP1R12B ARF4 UCHL5 EDEM3 CCNL1 WASF3 CHPF2 RNASEH1 STEAP2 HMG20A TCF12 RAB8B FAM120AOS NAP1L4 WDR59 ACCS EIF3M FAM117B RASSF2 SCLY
RXYLT1 MTRF1L PCED1B EXTL2 AP4E1 MACF1 KIF2A WDR27 RBM20 NRDC ZNF195 NRAS C3orf62 BPNT1 ZBTB39 RTTN COL5A3 KYNU CNTLN INTS10 FAIM2 TMEM200A ENOSF1 SLC38A1 ERCC8
RPL22L1 DIAPH2 ZNF621 ZNF300 SCAMP5 AHCYL2 CHN1 GRB10 SFRP5 ARHGAP18 GFM2 FGFR1OP2 DNAJC12 SERPINA5 SEL1L3 POLR3F HYI UGGT1 ASIC2 CKMT1A MICA STK25 NPAS2 CTSC CZIB
ZDHHC21 LPIN2 KIFC3 NETO2 SKAP2 VDAC2 POLR3D STEAP1 PACRGL PRR3 KSR1 NF1 METTL3 DTX3 PRICKLE2 TMEM91 ST3GAL5 HAPLN1 C3orf80 ARL4C USP24 IL7R PPAN-P2RY11 COG2 CREB5
HIF1A ZNF276 PMAIP1 ZNF175 F2R DTWD1 CNIH3 SPACA6 CCDC106 PXMP2 MAP3K21 SLMAP TMED3 CCT2 PRPF38B TMTC1 ANK2 NRP1 GK SLC4A7 PREX1 ATP5F1B DYNC2I1 TIGD1 NPW
DUSP5 ST3GAL3 GBA2 CNTN6 ZNF385D SMC5 ZFP91 SHC3 ATP5F1E MTURN NEK9 GGA2 CA12 SCN1B MRPS35 SH3BP2 CRACR2A HIVEP2 RSAD1 FGFR1 EEIG2 ITPR1 NOL8 RPAP2 HTRA1
MMD RABGGTB TMEM132A RPIA AP4B1 NCKIPSD WIPF1 TXNDC15 SEMA3G NBPF15 TEX13B UBXN8 TNS2 RTEL1 HOOK2 GNE LMAN1 ZNF428 IL26 MINDY4 OR5A2 SMYD3 GFPT2 MKKS CIITA
EPDR1 ZNF792 CAPN2 DNM1L RFX7 TOMM20 LRRC8B DUSP4 ATXN7 ANGPTL4 ARHGAP36 CCT6A BCL2L2 ENPP3 IPO8 RNF215 COMMD3-BMI1 ATXN7L2 PTGR3 SPARC RBBP4 CEP250 INTS13 UPF3B C14orf132
IFITM2 NVL CHI3L2 CCDC51 RBM5 EFEMP2 BET1L SERBP1 SOX12 JRKL ANKMY1 RBM3 GFI1 NEU4 SASS6 GSAP LRTM2 CUL1 PRKAR2B NUP37 EML6 SLC20A1 STK33 HNRNPA1 TRIT1
FOXJ3 ZPR1 MLC1 AK6 IFITM1 CD55 USP19 CARD8 LIX1L CYB5B HACD1 ATAD2B LAMTOR5 RGS17 TP53BP2 CEP170 RRM1 TM7SF3 DAB2IP CCNG1 PRTG TBL1X MSI2 NUB1 SSBP1
FAM81A TNXB FMN1 NUDT6 THRA ANGEL2 STAMBPL1 BTBD1 ADAMTS14 PSPH RAI14 FNBP1 ADGRL2 CTNNA2 CXorf38 QPRT IL12RB2 NOTCH2NLR TMEM239 RINL ZNF875 SATB2 F2RL1 MDP1 HPS3
RAP1B NAE1 ETFRF1 WDR47 GTF2H2 SNTB1 TMED8 SLC39A6 STK36 EPHA3 GALNT18 UROD AWAT2 CLCN5 NEK4 GTF2H2C_2 SLC25A53 FZD9 TOP1 DOCK11 B3GALNT1 LRRTM1 SEC23B DGKD CPED1
SLC16A3 ABCF2 TARBP1 RNF24 PGK1 EMP3 SPCS1 NUP210 IL6ST GSTO2 NIPSNAP2 RRN3 ADAMTSL2 KCNN4 SLC38A6 NUP107 CYP19A1 LYPLAL1 SLC19A2 MYADM TBC1D20 SNRPE RAB27B PARVG SLC5A3
ZBTB18 INTS7 HENMT1 DDX10 SLC23A1 GRPEL1 RHOBTB1 FAM216B NREP OXSR1 PBDC1 FLVCR1 MRGBP RUNX2 GDF7 PPP4R2 CAMK1 SLC43A1 RASSF4 RASL10B GCFC2 POLG2 SERP2 UAP1 TNFRSF10B
ACSL5 DCDC2B WDR12 ZNF431 RBM6 PARP12 DEGS1 TSHZ2 IL33 VMA21 SOCS3 ZC3H12C C10orf90 SLC4A11 SLC6A6 MIGA1 NPIPB7 IKBIP ANXA10 PTPRG MGP SULT1A1 PSD3 PECAM1 SECISBP2L
ITGA2 SHLD1 PAEP MTG2 KLHL42 NAMPT DGKE CHIC1 ENTR1 SLC41A1 HNF1A ZSWIM5 KLHL3 IFNGR2 AGMAT COL6A1 TDO2 NBPF10 SALL2 PON2 C1orf216 PRMT6 TFAP2E EEF1B2 IL1R1
DCP2 PTGS2 LTB4R2 IARS1 MEF2A SLC9A8 IQSEC3 SMAP2 SLC35B4 SIRT3 DCP1A BICD1 PWP1 CLPX HTR7 PROCR RIC1 STXBP3 MAP3K12 MRPS27 RNASE7 FAM20A TXLNG ZNF343 C4BPA
THEM4 PFDN5 ARIH2 UCKL1 CYTH4 PPHLN1 LTBP3 TRABD2B PDK4 SMG1 ZEB2 CCDC88C FBXO22 UNC13D TENM3 PFKM NRSN2 COPS2 KCNH2 CDKN2A P4HA1 TGDS ZNF717 CDKN2B PCF11
GPATCH4 SHC1 HSD17B12 WDR55 ZNF529 ZNF587B CAPRIN2 IGFBP4 NMD3 ZDHHC17 ETF1 CCDC102B MFSD2A ALS2 PRKX ARFGEF2 LIFR GLDN LMBR1 SRPX ZNF569 KANSL2 CYTIP ADAMTSL4 AMN1
DDHD1 KLHL4 TENT5A FASTKD5 WDR3 DCUN1D3 BTN2A1 S100PBP CIBAR2 SLC4A2 DLST TAF1 TCERG1 SKIC8 ZNF260 GNG4 FBXO46 DRAM2 RORB HEATR1 NUMB DCTN5 ITPA CLBA1 SLC7A2
MEX3A LCN15 RAB24 RPL4 PHLDA1 ARMCX2 SPRY1 MCL1 UBFD1 PHC2 GNL2 FAM216A RAB27A COA7 DNAJC22 ADAM8 THSD7A SORCS2 EXOSC2 SEC61G SHLD3 HSPA4 FAM219B VCAN NOP56
ALX4 LAIR2 MIMS1 TRPM5 ZNF692 EREG SLC39A10 SLC43A3 RGS2 SH2B3 RANBP6 KDM6A CHSY1 TRIM65 ZNF354A PTPDC1 DNAJC6 FAR2 SIRAL1 HIPK2 GPRIN3 GJA1 DENND5A MRPS15 DNALI1
COMMD10 GAS7 CCDC66 PRKCA AURKA IGF2 TK2 ADGRE2 SRSF11 ZFYVE28 SAMD8 RASGRF2 APBB1 RNGTT SUGP2 RBM12B DOCK7 ANAPC5 TERT ELOVL2 MLLT10 PODXL2 ARHGAP44 EPB41L2 VMP1
CASD1 ARGLU1 SLC2A13 VPS35L XPO1 ALDOC ARHGAP9 TBCA DUS4L-BCAP29 ERCC2 PPFIBP1 TTC4 GULP1 KRT75 FASTKD2 NDUFA2 ASPH ADPGK CPNE8 ACOX2 PDE4D VASN PPIE UBR5 ARSG
RSL24D1 TM6SF2 PIKFYVE VCL SELENOS ZFP69 B3GAT3 GLRX2 IDH3B DPY19L1 ARHGEF6 OGFR ZNF22 ANP32A ARPIN-AP3S2 TNFRSF1B CCDC28B LUM HS6ST3 BPIFB4 ACAD8 ADORA1 MDM4 SECISBP2 ELL2
GALNT11 TFPI NPEPL1 CNKSR3 BMP7 STRADB NDC1 LONRF3 CTHRC1 IQSEC2 ZCCHC24 RCOR2 DBH WDR82 TBC1D14 COL9A3 ALDH1A2 WDR35 FAM167A MAP1B CALB2 GBE1 ETV5 TGM2 CACNA2D1
SPOCD1 SYTL2 CXCL8 PDHB HYAL3 KIRREL1 PIAS2 SERPINB9 CTSL NOX5 RTCA PLPP4 PARP1 APOC1 PAPPA SLC35G1 TMEM216 COLEC11 CSE1L CEP85L GNPDA2 NBPF11 NDUFAB1 DHX34 ZBED5
RLIG1 LARS1 SERPINE2 ZMPSTE24 KMT5A DHX29 TYW1 FMNL2 RBBP8 ICE2 TMEM128 ACAA2 DIXDC1 FGF13 RPL9 ARHGAP26 LAPTM4B KLHL15 IL13RA2 TTL NES PLA2G4A ADAM22 SLC30A1 GTF2H2C
GLIPR1 PET117 EPHB6 CELF1 SGK1 UBA2 SLC9A7 FKBP10 SMOX F2RL2 FBXO38 SSB MXI1 SLIRP CAP1 KCTD9 TSPYL2 FOXRED1 CIBAR1 METTL17 NCAM1 NDUFS1 ZNF587 MRRF GHDC
STC1 DACT2 SNRPN TDP1 ING5 H2AB2 RNF145 PDE12 KCNAB1 TRIM52 PIM2 SF3A3 FBXO41 ACTR6 FLNC BEND6 MYOM3 TUBGCP2 RPUSD4 RFX3 TMEM138 STRIP2 ZNF550 MRC2 ITGA7
CAMKV ACSL4 DPYD POC1B FANCB AMMECR1 MAGOHB ANTXR2 ZNF625 GNL3 MCM8 FKBP11 PCDH7 CIPC ORM1 ABCB6 BAZ1A AZIN2 HLA-DRB5 SCML1 SLC12A8 PRG2 UNC13B CMKLR1 FGA
TMX3 XPO4 FAM162A NDUFAF6 DNAH14 BATF2 ZC3HAV1L SERPINE1 MTERF1 DDX11 PTPRA GSPT2 RPS6KB1 PPP2R5B SERPINA3 DDX51 BST2 ATP2B4 CCNT1 CMTM3 MTX3 PLCB1 MBNL1 HIC1 DMXL2
KLHL17 AKT3 NAB2 ZNF691 CHST1 SPIN3 ESYT2 TM4SF1 ETFA RFX8 ADAT2 HSPA9 ZNF146 PEX19 PEDS1 CSPG4 CHPT1 DOK7 MBTPS2 LSM8 UQCC1 FYN OXCT1 PTPRH IFT25
BAZ1B EGLN1 PARP6 ANXA6 RBM39 ZNF283 PCMTD2 NDUFS5 MUSK HUS1 ANKRD27 CORO2B ECHDC2 SPRY4 SEMA3B SLC25A12 STX1A ARMC9 HELB CREB3L3 MRNIP ZNF121 ADAMTS15 DACH1 ASPHD1
HPCAL1 TENT4B LXN TM4SF18 TPCN1 NASP PTCD3 UTP20 DDX5 XRN2 NT5C CHD1L ARFRP1 TRPS1 PEG10 LTBP1 CFAP97 NAPG NOM1 PCK1 PTPRN2 DPH5 RNF144A TNNC1 TFB1M
UQCC6 MAPKAPK5 TTC13 FNDC7 YTHDC2 SLC25A37 SUSD5 COL4A5 YEATS2 DCAF1 PDP2 GPC6 PFKFB4 GSTM1 PDCD1 GPSM1 DCTN4 DNAJA3 PLAUR FAM131A IREB2 DDX1 RRAD MLH3 EZH2
PDGFRA MMP24 NAP1L1 MAP3K5 MAPK6 ZNF395 ZNF714 STK40 RTN1 BCKDHA NPTX2 ANKIB1 CHRDL2 PAICS IAH1 GPR75 COX7B PTX3 TPM2 GABRA2 C6orf141 ZNF789 ABCB9 TSC22D1 LRRN1
ZNF320 GOLM1 RPGR ABI2 VIPR1 HNMT NT5DC2 PCGF3 NISCH DDX3X PLCXD1 RBM28 IMMT NBAS PTRH2 LETMD1 MRPL35 METAP2 POLR3G AKAP6 ADGRB1 FGB MRPS5 PPP1R1A RORA
LRRC8C GNG11 TMEM233 CLIP3 ZP4 INPPL1 TAF1D DNM1 WFDC3 PTGER2 DNAJC1 ERMP1 MAPT LAMP5 MCFD2 PDHA1 NDP CA9 GPR132 ZSCAN12 STIMATE TSPAN3 KIF3A PABPC1L PLEKHA4
MPV17L PRPF38A S100A3 SERPINA6 SRSF5 BMERB1 ZNF585A HSPB1 OCIAD1 TMEM67 LARGE1 APPL1 VGF LRP8 PHYHD1 ATP2B1 MGA NOL3 ELP2 ULK3 EPS15 ATG4C CARS1 TMEM209 GRAMD1B
BHLHA15 DUSP12 SNCG NNMT RGS1 RDH11 PPM1L SERPINF1 ATP5F1A RFX5 IGDCC4 BDNF LYRM1 PCDHB11 PPM1F UBE3C ITGBL1 MDN1 XPOT PHKA1 TFF3 RINT1 SIN3B HSD11B1 CLEC1B
KAT6B PSMD6 NACA SF3B6 ERRFI1 SLC11A2 SLTM NUFIP2 DDIT3 PPP1R3E TNFAIP6 CD74 MYH15 PDLIM4 ETV1 MCAM MICU3 PUS7 GLRX TDG VEGFA PPIH TNFSF18 CYSTM1 ZNF239
TMEM150A POPDC3 STK38L SERPINH1 DNAJB6 OGT NR2F1 CDON SULF2 WDR73 TTC12 DGKB CSGALNACT1 USP4 NEMP1 PAXBP1 YARS2 ATP5ME GIMAP2 PLCB4 THYN1 CFLAR ELMOD1 ANAPC1 ENO2
TBCEL IRAK3 MUC5B FAM228B GPAM AGAP4 TXLNA TAF9B ELANE DNTTIP1 XRCC2 TNIK TCIRG1 TIMM17A CDS2 FAM110B HACD3 TFR2 DRC2 NOB1 SLC30A7 LSM11 CSRNP2 RALGAPA2 NACC2
ZNF93 SIRPG AADAC CTSZ SDC2 FAM13A TNS1 PARPBP CASP8 SLC17A9 GEN1 CAMLG ZNF697 S100A4 GLMN PAQR5 RPS6KA6 VAMP5 PSIP1 UCN2 EIF2S3 AIFM1 AASS SV2A CFAP69
A3GALT2 KLHL8 LTN1 CSNK2A2 EIF2B3 TMEM181 RPE65 IARS2 KIAA1958 HSD17B4 USP48 STYXL2 DMAP1 DMAC2 E2F6 EME1 PDE8A ZNF227 LSP1 STK4 CACNA2D3 NOP58 KDM3A NALF1 SH3KBP1
TAF9 MESD RWDD2B KRI1 RAB31 ZNF85 TGFB3 PTPN12 OCIAD2 CD177 XAF1 HARS1 S1PR3 KCTD12 TNRC6A KHDC4 NTSR1 CLEC3B NFKBIZ IPO7 FRZB TGFBR2 ATP11C GABRE SYT12
LDAH SEMA7A FKBP1A LAMA4 TBKBP1 TMT1B CCNJ MKLN1 STRA6 PGPEP1 RFLNA PACC1 BEND5 P4HTM SERPINB1 MOCS2 ATG12 TNPO3 PLIN4 SLC30A8 LHFPL2 PLCG1 PPP1R9A CWC27 MMP17
RPH3AL NDUFA1 LYAR PTPN11 RHEB MRPL42 UQCRH RNF181 ELP6 SMARCD3 ATP5MF REPIN1 A2M CAAP1 SNX30 PTP4A3 MCCC2 CUL4B ZNF835 NR1H4 WAC RASGRP3 IFI16 PTBP2 BDKRB2
RASSF3 CHD1 AIM2 CDCA2 FMNL3 ZNG1A CSTF1 NEK6 DUSP6 SMIM3 MRPL32 GPCPD1 DBF4 SGCD RPS27L OSMR HILPDA ARV1 EID1 P3H1 NME3 NPM1 EOLA2 SUCLG1 TMSB15C
MCOLN2 OSBPL5 KDELR2 CNNM1 NXPE2 TXNL4B ABCA3 MAP2K1 IGSF9B TMEM158 LARP6 MRPL19 PXYLP1 CPE ZMYND8 SEMA3A KIF16B NDUFAF5 RSRC2 RASSF9 HSPE1 AFAP1 FOXN2 PEX3 AVL9
NSF FERMT2 ACTR3B ZC4H2 HEATR3 PRRX1 RBPJ EFL1 CD58 PRSS21 VLDLR APCDD1L LGALS12 DCBLD2 MFF BDKRB1 BIRC7
